Organism: Homo sapiens
Source: Harmonizome dataset Carcinogenome Chemical Perturbation Carcinogenicity Signatures
Set type: small molecule perturbation
Association: gene-small molecule perturbation associations by differential expression of gene following small molecule perturbation
Measurement: gene expression by L1000 assay

Increased expression (207):
SSBP2, P4HTM, INPP4B, TREM1, E2F2, SNAP25, AMDHD2, HLA-DMA, CBR3, CXCL2, LAGE3, GPER1, BPHL, PACSIN3, HLA-DRA, MAPKAPK5, KCNK1, F2RL2, SRC, PRKCD, CASS4, BACE2, LSAMP, RRAGA, BPY2B,
OR3A2, ZNF334, DMTF1, TEX12, SEMA3E, EPHA5, LUZP2, ZNF132, SCN9A, CFAP46, CNTNAP3B, SPATA31A3, DNALI1, ZNF471, ANO1, KRT8, MSH4, BFSP2, MEGF8, SCN7A, OR10H2, USP53, ZNF749, SEMA3B, NSDHL,
PPP1R3A, KIRREL1, ZFP2, MAGEB3, SPTLC3, CCNA1, ELOA2, PBOV1, IMPG1, DYRK3, OR1D4, GLRA1, MYH7B, ATXN3L, IFT54, ADAMTS20, PHAF1, FPGT-TNNI3K, ELAC1, GRIA1, RFX3, HNRNPCL1, PLSCR2, NCAM2, GP6,
LMO7, MLNR, TRPC3, USP27X, PPIAL4H, PDE12, HTR2C, ZNF589, RRS1, TLL2, B3GALT2, RASSF8, GRM7, PHF14, GABRA4, TEX28, FGF22, KCNH1, OR2B6, GTPBP10, EFNA2, DUSP21, MYEF2, HCRTR1, CFAP43,
RCVRN, CMA1, PAPOLB, DRD3, ZNF407, MMP25, HOXD12, ZFY, ADRB1, IFNA8, MTNR1A, SOX14, POU6F2, SCRT1, TREH, LRP10, ANK1, PDE6C, JHY, ZNF81, POU4F3, CRYBA1, ZNF440, ADCY10, HID1,
BRINP1, MTSS2, SSTR1, PTTG2, ASCL2, RFPL1, ZNF780B, SOX5, KCNJ13, PF4V1, NPVF, FAABTP, CCDC33, GNG13, TRIM49B, LBX1, ATP1B4, ANKRD34C, ZNF492, ADAM2, ZNF318, CFAP68, PPARGC1B, GABRG3, ABCD2,
IRS4, CNPY3, TAL1, OR3A1, ASTN1, SLC30A4, CPLANE2, TMC7, AICDA, GP5, SVEP1, FSHR, ZNF214, SLC25A30, MROH9, MAGEB1, FAM135A, GPR75, FGF8, GRID2, MCF2L2, GSC2, ADGB, CYSLTR1, CCDC144A,
AP4E1, PSG3, C5AR2, NUDT9, OR2F2, ADGRL3, NOX3, TRPC5, AMELX, KRTAP9-9, KCNC1, MTMR7, GCM2, IRGC, CDY1, PRDM9, KDM4D, CDH20, MAP3K7CL, JPH3, IFNA6, OTUD7B, H2BC15, FOXD3, SNTG2,
TAS2R8, MC5R, VHL, LIPF, ASIC2, NEUROG2, PITPNM3

Decreased expression (20):
VAT1, NT5DC2, LDHD, C5, RNF167, FBXL12, TXNDC9, NGRN, OXA1L, ALDH7A1, SLC2A6, SNX11, ATP6V0B, AKAP8, CCNB2, CRK, IER3, PPP2R5E, ABHD10, AZGP1

Gene list: CRCGN013_HEPG2_24H:H01
methacrylonitrile 41.8 um perturbation at 24 h in HEPG2 (Carcinogenome)
